# GSE199204,GSE211619 4 V 2 GLUTAMINE HUMAN

Organism: Homo sapiens
Source: Enrichr library RummaGEO DrugPerturbations 2025
Set type: genes differentially expressed after treatment with a drug or compound
Resource: https://rummageo.com/

Up-regulated or higher (527):
GTPBP2, JDP2, UBE2G2, ARHGEF11, IZUMO4, GTF2IRD2B, NFATC4, NASP, CSAD, ZNF789, ZNF662, PRAM1, BRIP1, MRC2, NSMAF, RTKN2, R3HDM2, PPP1R15A, CEBPG, PDE1C, DDIT3, DNM1, BCL2L2, NOTCH2NLC, ALPK1,
SPNS3, CREB3L1, ASS1, VSTM1, YIPF4, ADAT2, SCAF1, EIF2AK2, NEK9, SLFN13, SULT1A1, CD46, TRANK1, TRIB3, P2RX4, ULBP1, PHF2, PNPLA1, OGFRL1, THBD, PNPLA2, ABCD4, CYP2R1, ZNF496, LIMD2,
STK4, SRSF6, DENND1C, ZMAT1, PTER, GRN, VEGFA, ERN1, DDX42, ATOSA, VASH1, CIRBP, CCDC88B, APBB1, APOL6, KIFC2, CDC16, MTHFD2, PABPC1L, PIKFYVE, PKD1, MTMR11, TARS1, EIF1, FGR,
PSMC3IP, SEC14L3, ACSL1, ZNF783, ARHGAP9, NIBAN1, NCF4, P2RX7, CD68, DOCK6, AHRR, CHAC1, KBTBD11, MOCOS, MNT, GATAD1, TK2, SLC23A1, IARS1, E2F1, MOAP1, SOS1, KLF10, MAN1B1, VWA5A,
CLIC4, NBEAL2, EEF2, FTH1, TRNT1, ARHGEF3, TARBP1, SDE2, ZMIZ1, TRPC1, DCUN1D2, TIMP2, CBX5, NDRG1, IBA57, MAN2A2, SLFN5, ZNF251, MEF2A, GRPEL2, ANKRD11, RNF115, TRIM44, PCNX1, ZFAND1,
CCDC57, SLC6A9, ZMYM2, PABPC1, PHYKPL, ZNF195, GCFC2, NDUFA2, BRME1, ADAM15, MSH5, ITGAL, VHL, LENG8, HOXA9, CARS1, RNF157, FNBP4, ATP11A, PEDS1, MTHFD1L, ALDH2, RAB24, PCK2, CNOT12,
PPM1M, LCNL1, NCF1, L3MBTL4, PDZD7, OBSCN, RBM39, P2RX1, NLRP12, TPSB2, GGA1, CACNA2D4, GMIP, VSIR, MYRF, CDK5RAP3, ALDH1L2, TSEN15, TMX3, CCPG1, ZNF592, FRA10AC1, TPM2, ECI1, APOE,
CARMIL2, LARS1, BCAT1, RCOR3, IFRD1, NPIPA2, IER2, MKS1, GARS1, FANCL, SFPQ, FCER2, ZNF839, MARS1, ATP8B4, RNF187, SZT2, GPCPD1, SGCG, FAN1, DCAF8, QTGAL, TBC1D8, ITGB2, HSPG2,
ZFP36, ITGAX, NFE2L1, SH3GLB2, NSUN7, PELI2, MLLT6, TUBE1, FLRT2, CASD1, SERPINB6, TBCEL, SLC22A5, TPCN1, YARS1, ARGLU1, DDX17, WDR6, LMTK1, DDX60L, SLC7A5, MKNK2, TES, PGGHG, HAX1,
BTG1, HNRNPDL, PARP14, NDST2, GGT7, IQGAP3, SYTL1, CARD9, DDHD2, TPCN2, PNKD, LPO, ZEB1, TCEA1, ALG13, CCNL2, PLD3, SEPSECS, MDM4, PTGDS, PPFIA4, S100P, HLA-E, ZNF83, OGA,
HEXD, GRB10, KLF11, EXOSC8, FLYWCH1, ZNF385A, RARA, MFSD6, CCDC159, QNG1, UGGT2, ENOSF1, SPTB, VCAN, STC2, MYO1G, SLC3A2, CPNE7, CHURC1, THEMIS2, NAP1L1, RGL2, B2M, PYROXD1, ANKZF1,
TAF1, GADD45A, TNFSF13B, ANKRD10, GATD1, SLC24A1, STRADA, CYP1B1, GPR35, ARHGAP33, KLC1, ULK1, SNRNP70, F2RL3, KLHL42, SYNE3, C1D, STX16, TNFAIP2, TCIRG1, ACADVL, OGT, ACP6, PLEKHH3, NXF3,
C1RL, PTPRE, RABGAP1L, MAML3, ARHGAP4, WARS1, PRKRIP1, ZC3H12C, COX19, OPLAH, NKTR, AGAP9, P3H3, TTLL3, PAPLN, IFI30, HLTF, MLST8, GIGYF1, MZF1, APBB3, DHX40, CUL9, MAN2C1, POLE,
SELENON, PHF21A, CD93, BMF, FAM111A, SEPTIN6, PSPH, MICAL2, TSPOAP1, N4BP2L2, NCBP3, GOLGA8B, SHMT2, SUMF2, INAFM2, PSTPIP1, ETV5, DCHS1, RBM3, PRSS27, AEBP1, SECISBP2, GK5, GAA, SLC25A36,
FGFR1OP2, GSX1, GPATCH2, MAP1B, AKNA, SLC38A2, TET3, GRIPAP1, CCNB1IP1, E2F7, ADM2, PAN3, ITGA7, HLA-B, N4BP2, SH2B3, SLC1A5, LAIR1, SCART1, GOLGA8A, HNRNPC, HGS, MYO19, DENND4B, CD55,
ATF4, MGRN1, SMOX, CSF3R, ZBED3, CYTH4, MAN2B1, ZFP36L1, NFATC2IP, PCED1A, NPIPB13, ADAT1, DCAF16, DDHD1, APOL1, RSL24D1, AARS1, ABCA2, KCNE1, TMEM268, CNTNAP1, LSM8, HEXA, DENND5A, RAB37,
ANKLE2, CD38, H1-0, PRPH2, XPOT, PLCB2, ZNF687, RAB40B, NPEPL1, GLCE, TYW5, ETV4, STARD9, MMP1, GAS7, PAG1, LY6G5B, PSAT1, ABCA7, P4HTM, USP36, CBR4, HLA-A, KLF13, NISCH,
PPP1R2, LMNB2, SLC7A1, CA2, ATG16L2, MOV10, CCDC136, RBCK1, MMP14, UVSSA, RHOQ, APOC1, USP40, AP1G2, SLC25A37, AFF4, PLEKHG2, SH3BP2, KIF21B, GPT2, NID1, NOP53, SFXN3, PMAIP1, IDUA,
ADAM9, DPY19L3, PHGDH, EIF4EBP1, E2F2, NUDT3, ADCY6, MOB3A, DPEP3, LTB4R2, CUX1, MAPK8IP3, MYO15B, NLRP4, TNF, H1-10, HRC, RHBDD1, PCMTD2, CXCL8, KHDC4, TXNIP, CRYBG2, KLHL5, MCAM,
ATF5, TRIM66, SFTPA2, SEMA4A, RIPOR2, SLC7A11, ANGEL2, PSIP1, ASNS, GDF15, RASSF2, HCK, SEC31B, DDX43, AMY2B, RFX8, FAM219B, TNFRSF10B, GUSB, DNAH1, TNFRSF1B, INPPL1, LOC102724560, CTSD, FKRP,
MAU2, LONP1, DDIT4, HCLS1, CCZ1B, CDC42EP3, MARCHF6, TSPAN4, FYN, TPSAB1, DENND3, SERPINF1, AGO4, KDM7A, LUC7L3, AGA, ATXN2L, CORO1A, BBC3, SH3PXD2B, MBD6, DENND11, SESN2, INTS3, SARS1,
CD74, ZBTB7B

Down-regulated or lower (1514):
AACS AAK1 AAMP AARS2 ABCB10 ABCC1 ABCC4 ABCD3 ABCF1 ABHD15 ABHD17C ABRACL ABTB2 ACACA ACLY ACO2 ACSL3 ACSL4 ACSL5 ACSS2 ACTG1 ACTN1 ACTR1A ACTR3 ADAMTS1
ADGRA2 ADGRA3 ADGRE5 ADGRL2 ADH5 ADI1 ADIPOR2 ADRB2 AFF3 AGFG1 AGO2 AGPAT3 AGTRAP AHCTF1 AHNAK AHSA1 AIFM1 AIG1 AK2 AK8 AKAP1 AKAP13 AKR1A1 ALAD ALAS1
ALCAM ALDH18A1 ALG8 ALKBH5 ALYREF AMER1 AMMECR1 ANAPC1 ANAPC5 ANKRD17 ANKRD27 ANKRD28 ANKRD33B ANKRD44 ANKS1A ANLN ANPEP ANXA1 ANXA2 ANXA5 ANXA6 ANXA7 AP1AR AP1M1 AP2B1
AP2S1 AP5B1 APBA2 APEH APEX1 APH1A APMAP APRT ARCN1 AREL1 ARF1 ARF3 ARF4 ARFGEF2 ARFIP2 ARHGAP17 ARHGAP30 ARHGAP35 ARHGDIA ARHGDIB ARL6IP5 ARL8B ARLN ARMC1 ARMC6
ARPC1A ARPC2 ARPC3 ARPC4-TTLL3 ARPC5 ARRB1 ASAH1 ATAD3A ATG3 ATIC ATP13A3 ATP1A4 ATP1B3 ATP2A2 ATP2B4 ATP5F1A ATP5F1B ATP5F1C ATP5MC3 ATP5MK ATP5PB ATP5PF ATP5PO ATP6V0A1 ATP6V0B
ATP6V0E1 ATP6V0E2 ATP6V1B2 ATP8B3 ATXN10 AURKA B4GALT3 B4GALT5 BAG2 BAHCC1 BANF1 BAZ1A BCAP31 BCCIP BCL2 BICDL1 BID BIRC5 BLTP2 BMS1 BRI3BP BRIX1 BRMS1L BSG BST2
BTBD6 BTK BUB1 BZW1 BZW2 C14orf119 C1GALT1C1 C1QBP C2CD5 C2orf42 C9orf78 CACYBP CALM3 CALR CALU CAMSAP2 CANX CAP1 CAPN1 CAPRIN1 CAPZA1 CAPZB CASP1 CBFA2T3 CBX1
CBX3 CCAR2 CCDC117 CCDC124 CCDC47 CCDC6 CCDC71 CCDC86 CCN3 CCNA1 CCNA2 CCNB1 CCNB2 CCNE1 CCNF CCR2 CCT2 CCT3 CCT4 CCT5 CCT6A CCT7 CCT8 CD163L1 CD302
CD53 CD59 CD63 CD82 CDAN1 CDC20 CDC26 CDHR1 CDK2AP1 CDK2AP2 CDK4 CDK8 CDKN2B CDKN2C CDR2 CDV3 CENPE CENPF CERS3 CERS6 CHCHD2 CHCHD3 CHCHD7 CHD1 CHD3
CHD4 CHD8 CHORDC1 CHST11 CHST2 CHSY1 CIAO2A CIAPIN1 CITED2 CKAP2 CKAP5 CKS2 CLASP2 CLCN6 CLDN10 CLDN12 CLEC11A CLEC5A CLIC1 CLINT1 CLPTM1L CLSPN CLTA CLTC CLTCL1
CLUH CMTM6 CNN2 CNOT2 CNPY3 CNTFR CNTRL COA4 COIL COL4A2 COLGALT1 COMMD3-BMI1 COMMD9 COPB1 COPB2 COPG1 COPG2 COPRS COPZ1 CORO1C CORO2A COTL1 COX10 COX4I1 COX6A1
COX6B1 CPM CPT1A CREB3L2 CREB3L3 CRELD2 CRLS1 CRYBG1 CS CSE1L CSK CSNK2A2 CST7 CSTB CTCF CTDNEP1 CTNNB1 CTSA CTSC CTSV CUL4A CUTA CWC15 CWF19L2 CXCR4
CYB561A3 CYB561D2 CYB5B CYP51A1 DAD1 DBI DCAF13 DCAF7 DCAKD DCP2 DCPS DCTN1 DCTPP1 DCUN1D5 DCXR DDB1 DDIAS DDRGK1 DDX1 DDX10 DDX18 DDX23 DDX24 DDX41 DDX47
DDX49 DDX56 DEFB1 DERPC DEXI DFFA DHCR24 DHCR7 DHX37 DHX38 DHX9 DIAPH1 DIP2B DIRAS1 DIXDC1 DKC1 DLAT DLC1 DLGAP5 DMAC1 DMAP1 DNAAF5 DNAJA1 DNAJA4 DNAJB1
DNAJB11 DNAJB4 DNAJB6 DNAJC11 DNAJC2 DNAJC3 DNAJC5 DNMT1 DOCK10 DOP1A DPAGT1 DPF2 DPH2 DPP3 DPYSL2 DUSP3 DUSP7 DYNC1H1 DYNC1I2 DYNLL1 E2F4 EARS2 EBF3 EBNA1BP2 EBPL
ECHS1 EDEM3 EEIG2 EFTUD2 EGFL7 EHD1 EI24 EIF1AD EIF2AK1 EIF2B2 EIF2B5 EIF3A EIF3B EIF3I EIF3K EIF3M EIF4A1 EIF4A2 EIF4A3 EIF4E EIF4G1 EIF4G2 EIF4G3 EIF4H EIF5AL1
ELAC2 ELAVL1 ELOVL1 ELOVL5 ELP2 EMC10 EMILIN2 EMP3 ENO1 ENOPH1 ENTPD7 EPDR1 ERG28 ERGIC1 ERLIN1 ERLIN2 ERP29 ERP44 ESYT1 ESYT2 ETF1 ETS2 EVI2A EVI2B EXOC5
EXOSC10 EXT2 EYA3 FABP5 FADS2 FAF2 FAM120A FAM174C FAM220A FAM234A FAM32A FARSA FASTKD5 FBL FBN2 FBXO7 FCGR1A FDFT1 FDPS FDX2 FEN1 FEZ2 FIGN FKBP1A FKBP2
FKBP4 FLII FLNB FLOT2 FLVCR2 FNBP1 FOCAD FOXA1 FRMD3 FTSJ3 FUBP1 FUCA2 FUNDC2 FUT7 FYB1 G3BP2 GADD45GIP1 GALNT1 GALNT15 GALNT3 GAPDH GART GASK1B GATC GBA1
GBE1 GDF11 GEMIN5 GET3 GFI1 GFM1 GFOD2 GGA2 GIGYF2 GJB6 GLIPR1 GLMP GLRX5 GLUL GLYAT GLYR1 GM2A GMNN GMPPA GNAI2 GNAQ GNB2 GNE GNG5 GNL3
GNPDA1 GNPNAT1 GNPTAB GNS GOLIM4 GORASP2 GPATCH4 GPD1L GPN1 GPR18 GPR183 GPR65 GPRIN3 GPX7 GRAMD1B GRAMD4 GRSF1 GRWD1 GSPT1 GSTP1 GTF2A2 GTF2H1 GTF2I GTF3A GTF3C1
GTF3C4 GTF3C6 GTPBP4 GYG1 GYPC GYS1 H2AZ1 H2BC12 HADHA HADHB HAL HBS1L HDAC9 HDGF HDGFL2 HDHD5 HDLBP HEATR1 HEATR3 HEATR5A HENMT1 HERC1 HERC2 HERC4 HHLA2
HIPK2 HLA-DRA HM13 HMBS HMGB1 HMGCR HMGCS1 HMGN1 HMGN2 HMGN3 HMMR HMSD HNRNPA2B1 HNRNPA3 HNRNPAB HNRNPC HNRNPF HNRNPK HNRNPL HNRNPM HNRNPR HNRNPU HNRNPUL1 HOOK2 HOXA10
HOXA13 HS1BP3 HS3ST3B1 HSD17B4 HSD17B7 HSP90AB1 HSP90B1 HSPA1A HSPA1B HSPA4 HSPA4L HSPA5 HSPB1 HSPD1 HSPE1 HSPH1 HTATSF1 HTR7 HTRA2 HVCN1 HYAL2 HYOU1 IARS2 ICAM2 ICMT
ID2 IDE IDH1 IDI1 IFT57 IGBP1 IKZF1 IL10RB IL1RN IL6R ILF2 ILF3 ILRUN IMMT INAVA INCENP INPP5D INSIG1 INTS10 INTS7 INTS8 IPO13 IPO4 IPO5 IPO7
IQGAP1 IRAG2 IREB2 IRF8 IRS2 IRX3 ISG20L2 ISOC1 ISOC2 ITGA4 ITGA5 ITSN1 IVD IVNS1ABP JADE2 JADE3 JAK2 JARID2 JCAD JMJD6 JPT2 JTB KANK1 KARS1 KATNBL1
KCNA3 KCNE5 KCNJ11 KCNK5 KCNN2 KCNQ5 KDELR1 KDELR2 KDM1A KDM1B KDM3B KDM5B KEAP1 KIAA0930 KIAA1958 KIF11 KIF14 KIF16B KIF20A KIF20B KIF4A KLHDC3 KLHL18 KMT2D KNSTRN
KPNA1 KPNA2 KPNB1 LAMP1 LAMP2 LAMP5 LAMTOR3 LAP3 LAPTM4B LAPTM5 LARP4 LARS2 LAS1L LASP1 LDHA LDHB LDLR LDLRAP1 LGALS1 LGR4 LIMA1 LMAN2 LMAN2L LMBR1 LMNB1
LMNB2 LNX2 LOC112694756 LPCAT1 LPL LRG1 LRP11 LRP5 LRRC58 LRRC59 LRRFIP1 LSG1 LSM2 LSM3 LSM4 LTK LTV1 LY86 LYAR LYN LYSET LYZ LZIC M6PR MACF1
MAD2L1 MAGED1 MAGED2 MAGI1 MAGT1 MANF MAP3K1 MAP3K20 MAP4K4 MAP7 MAPK14 MAPK6 MAPKAP1 MAPKAPK2 MAPKAPK3 MARCKS MBD4 MBNL1 MBOAT7 MCEMP1 MCL1 MCRIP2 MCU MDC1 MDH1
MDH2 MDN1 MED21 MEGF9 MESD METTL13 METTL9 MEX3A MFAP1 MFSD1 MGAT5 MGLL MGST1 MGST3 MICU1 MIMS1 MINPP1 MKI67 MLC1 MLEC MLKL MLLT1 MLXIPL MNDA MOGAT2
MOGS MORF4L1 MORF4L2 MPC2 MPLKIP MPO MPZL1 MRFAP1 MRPL11 MRPL18 MRPL3 MRPL37 MRPL43 MRPL49 MRPL57 MRPL9 MRPS15 MRPS23 MRPS27 MRPS34 MRPS6 MRPS7 MS4A3 MS4A6A MS4A7
MSL1 MSMO1 MSN MSRB3 MTA2 MTCH2 MTDH MTHFD1 MTHFR MTMR4 MTOR MTPN MTUS1 MUL1 MUSK MVD MVK MYADM MYB MYBBP1A MYCBP2 MYDGF MYL12B MYL6 MYO10
MYO18A MYOF NACC1 NAP1L4 NARS2 NAV1 NCAPD2 NCAPG NCAPH NCBP1 NCKAP1L NCLN NCOA4 NDC1 NDNF NDUFA8 NDUFAB1 NDUFAF8 NDUFB3 NDUFB5 NDUFB9 NDUFC2 NDUFS3 NEDD8 NELFCD
NFKB1 NFYA NGRN NIN NINJ2 NIP7 NIPSNAP3A NKG7 NLN NME1 NMT1 NNT NOAZFP NOB1 NOC2L NOL11 NOL4L NOL6 NOLC1 NOMO2 NOP10 NOP2 NOTCH2 NPC1 NPM1
NPR2 NRBP1 NREP NRROS NSD1 NSDHL NSF NT5E NTMT1 NUCB2 NUDC NUDT1 NUDT16 NUP153 NUP160 NUP188 NUP98 NUS1 NXPE3 NXT2 OAT OCLN OGDH ONECUT2 OSBPL5
OSTC OSTF1 P2RY2 P2RY8 P4HB PA2G4 PAICS PALM2AKAP2 PAPOLA PARK7 PARP1 PARP4 PBX3 PCBP1 PCDHB11 PCDHGC3 PCID2 PCMT1 PCTP PCYT2 PDCD11 PDHA1 PDIA3 PDIA4 PDIA6
PDXDC1 PEBP1 PECAM1 PES1 PEX19 PEX6 PFKM PGAM4 PGAM5 PGM1 PGM2 PHACTR3 PHB1 PHF23 PHGDH PI4KA PI4KB PIEZO2 PIGN PIGU PIK3AP1 PIK3C2A PIK3CG PIK3R3 PIKFYVE
PIP4K2B PIWIL4 PKN2 PKP4 PLA2G4A PLAC8 PLAG1 PLEKHA8 PLEKHB2 PLIN3 PLIN4 PLK1 PLOD1 PLPBP PM20D2 PMS1 PNKD PNO1 PNRC2 PODXL2 POGK POLE3 POLGARF POLR1A POLR1F
POLR2B POLR2G POU2F2 PPA1 PPA2 PPIA PPIB PPID PPIF PPIP5K2 PPM1G PPME1 PPP1CC PPP1R14B PPP1R16B PPP1R27 PPP1R3G PPP1R9B PPP2R1A PPP2R2D PPP2R5A PPP4R3B PPP6R1 PPY PRC1
PRCP PRDX1 PRDX3 PRDX4 PRDX5 PREB PRKCB PRKDC PRLR PRMT5 PROC PRPF8 PRPS1L1 PRR11 PRR13 PRSS57 PSD3 PSMA5 PSMA6 PSMB1 PSMB2 PSMB4 PSMB5 PSMB7 PSMD1
PSMD11 PSMD13 PSMD2 PSMD3 PSMG2 PTBP1 PTDSS1 PTGER2 PTGES2 PTGES3 PTGFR PTMA PTPN7 PTPRA PTPRC PTPRN2 PUM3 PUS7 PYDC1 PYGL QPCTL QPRT QTRT2 RAB1A RAB1B
RAB2A RAB32 RAB3D RAB44 RAB5C RAB5IF RAB7A RAB8A RABEPK RAD23B RAN RANGAP1 RAP1A RAP1B RAP2B RAPGEF2 RARS1 RASL11A RBM12B RBM14-RBM4 RCC1 RCC1L RCC2 RCL1 RELL2
REPS1 REXO4 RGS18 RHOA RHOBTB2 RHOXF2 RIC8A RILPL2 RNASE2 RNASE3 RNASE6 RNASEH2B RNASEK RNF24 RNF26 RNF4 RNF40 RNPEP ROCK1 ROCK2 RPAP1 RPE RPL26L1 RPL7 RPL7A
RPL7L1 RPN1 RPN2 RPS10 RPS26 RPS6KC1 RPSA RPUSD4 RRBP1 RRP1B RSRC1 RTCB RTF2 RTN4 RUMY2 RUVBL1 RUVBL2 RWDD1 S100A11 S100A9 S1PR3 SACM1L SACS SAE1 SARAF
SATB1 SC5D SCAMP1 SCAMP2 SCAMP3 SCARB1 SCD SCD5 SCGB1D1 SCPEP1 SCYL1 SDF2L1 SDF4 SDHA SDHB SDHC SDHD SEC13 SEC23A SEC23B SEC23IP SEC24A SEC24C SEC24D SEC31A
SEC61A1 SEC61B SEH1L SELENOT SELPLG SEPSECS SERBP1 SERINC5 SERPINB1 SERPINB10 SERPINB2 SERPINB8 SESN1 SESN3 SET SF3B1 SF3B2 SF3B3 SF3B5 SFRP1 SFXN1 SH3BGRL SH3D19 SHANK1 SHISA2
SHQ1 SIMC1 SIRPB1 SLAIN2 SLC15A2 SLC16A1 SLC17A5 SLC1A3 SLC22A16 SLC25A20 SLC25A21 SLC25A23 SLC25A3 SLC25A43 SLC25A5 SLC29A1 SLC29A2 SLC30A5 SLC33A2 SLC35B1 SLC35B2 SLC35C1 SLC35F2 SLC38A12 SLC38A5
SLC39A14 SLC39A3 SLC39A7 SLC39A8 SLC40A1 SLC45A3 SLC5A3 SLC5A6 SLC6A4 SLC6A6 SLC7A2 SLCO4A1 SLCO4C1 SLFN11 SMAD2 SMARCAL1 SMARCC1 SMIM10 SMIM30 SMPD1 SMU1 SND1 SNF8 SNRNP200 SNRNP25
SNRNP40 SNRPB2 SNRPC SNRPE SNRPF SNU13 SNUPN SNX10 SNX12 SNX2 SNX20 SNX27 SNX3 SOAT1 SOAT2 SON SORT1 SPAG5 SPART SPECC1 SPNS1 SPON2 SPRING1 SPRTN SPTAN1
SPTBN1 SPTLC2 SPTSSA SQLE SRBD1 SRGN SRMS SRP14 SRP68 SRPK1 SRPRB SRRT SRSF3 SRSF9 SSB SSBP3 SSR1 SSR2 SSR3 SSRP1 ST13 ST14 ST3GAL4 ST6GAL1 STARD4
STARD7 STAT3 STAU1 STIP1 STMN1 STOM STOML2 STS STT3A STT3B SUB1 SUMO2 SUPT5H SURF4 SWAP70 SYK SYNCRIP SYPL1 TAC4 TACR1 TAGAP TAGLN2 TAOK3 TARDBP TASL
TATDN2 TBC1D1 TBC1D22B TBC1D2B TBC1D4 TBCCD1 TBCK TBL3 TCF7L2 TCOF1 TCP1 TDRD9 TEC TECR TENT5A TET2 TFRC TGFB2 THAP11 THAP12 THAP2 THOC3 THRAP3 TICRR TIMELESS
TIMM17A TIMM21 TIMM23 TIMMDC1 TLR5 TM2D2 TM4SF1 TM7SF2 TM7SF3 TM9SF2 TMCO1 TMED10 TMED2 TMED3 TMED7-TICAM2 TMED9 TMEM106C TMEM11 TMEM126B TMEM147 TMEM179B TMEM183A TMEM184C TMEM214 TMEM263
TMEM33 TMEM43 TMEM70 TMEM87A TMEM97 TMPO TMSB4X TMT1B TMX2 TNFAIP3 TNFSF10 TNPO3 TNS3 TOMM40L TOMM6 TOMM70 TONSL TOP1 TOP1MT TOP2A TOP2B TOR1AIP1 TOX4 TP53BP2 TP53INP2
TPI1 TPM3 TPM4 TPP2 TPRN TPX2 TRAF3IP3 TRAM1 TRAM2 TRAP1 TRAPPC3 TRIM24 TRIP12 TRIP13 TRMT1L TRPV2 TRRAP TSLIG3A TSPYL1 TSR1 TTK TTLL10 TUB TUBA1A TUBA1C
TUBA4A TUBB TUBB4B TUBB6 TUBGCP4 TUFM TXN2 TXNDC5 TXNL1 TXNL4A TXNRD1 TYMS TYSND1 U2AF2 UAP1 UBA1 UBAC2 UBAP1 UBAP2L UBASH3B UBB UBE2E1 UBE2Q1 UBE2S UBE2V2
UBE4A UBL7 UBR2 UBTD2 UCHL3 UFC1 UGGT1 UGT3A2 UHRF1 UNC13B UNC45A UNC5C UPF1 UQCRFS1 UQCRH UQCRQ USO1 USP14 USP24 USP32 USP39 USP48 UTP14A UTP20 UTRN
UXT VAMP8 VARS1 VCL VCP VCX3A VDAC1 VDAC3 VIM VPS26C VPS35 VPS72 VRK3 VTA1 WASF2 WASHC2A WASHC2C WBP11 WDFY1 WDFY4 WDR1 WDR3 WDR46 WDR7 WDR77
WNK1 XBP1 XPO1 XPO4 XPO5 XRCC5 XRCC6 XRN2 YBX1 YTHDC1 YWHAE YWHAQ ZBTB2 ZBTB34 ZBTB5 ZBTB7A ZC3H13 ZC3H15 ZC3HAV1 ZCCHC2 ZDHHC3 ZDHHC5 ZFP36L2 ZFR ZHX1
ZMPSTE24 ZMYM4 ZMYND8 ZNF106 ZNF121 ZNF189 ZNF281 ZNF407 ZNF438 ZNF618 ZNF654 ZPR1 ZSCAN5A ZW10

Study: GSE199204, GSE211619
